Implication Noncoding Hypoxia Revealed GSE76743 3
Homo sapiens, Enrichr library RNAseq Automatic GEO Signatures Human

Study: GSE76743
Set type: genes differentially expressed between conditions of a GEO RNA-seq study

Up-regulated or higher (250):
RPS2P55 EEF1A1P38 GTF2H2B RPS2P5 KIAA1217 VWFP1 CXCL12 HMGN5 RP11-438J1.1 POU2F2 ARL2-SNX15 RAD51L3-RFFL RPL4P4 ADGRF5 RPL14P1 CTSS KB-1027C11.4 MTND1P23 RP11-831H9.11 MCTP1 FKBP1C A2M CCNA1 HNRNPA3P6 ISY1-RAB43
PAPLN RPS2P46 TLR2 CD34 SNURF RASGRF2 CXCL8 YBX1P2 MTRNR2L4 PGAP4 CARD16 MTATP6P1 CTC-435M10.3 RP11-49K24.6 RP11-111K18.1 RPL23AP65 MTCO3P12 ASAH1 MT-ATP8 ABC14-864958H18.2 AL136097.1 AC098826.5 EEF1A1P13 PLA2G4C RP11-452G18.2
LY96 RP11-529K1.3 CYTL1 ITGA4 RPL6P27 MT-ATP6 RP4-576H24.4 KCNH6 ALDH1A1 CPVL CSF1 HDAC9 ATF3 MMP10 RP11-564A8.4 TM4SF18 ZNF135 VAV3 RP11-109L13.1 PTGS2 MT-ND2 RP11-108O10.8 ENTREP1 TMEM217 EEF1A1P19
RP5-972B16.2 NDUFV2P1 EEF1A1P22 AC005943.2 HSD17B2 YBX1P10 AC004057.1 AC112198.1 MTRNR2L12 RP11-474G23.1 EEF1A1P12 EEF1A1P6 RPL12P16 CKLF-CMTM1 COL4A1 RPL7P18 RGPD6 RPS7P11 MT-ND6 LOC102724594 RPS3AP26 KCTD8 RP11-627K11.1 ITM2A EEF1A1P11
CTC-360G5.8 CTA-351J1.1 FGF12 RP11-599B13.8 NOG MSANTD3-TMEFF1 HSP90AB2P PRSS12 IFI27 AC008522.1 SULF2 RP11-162P23.2 GAPDHP1 GYPC RP11-364L4.1 ANGPT2 COX7A1 RBIS FGF23 AC009065.1 CHCHD10 COMMD3-BMI1 EIF2S2P4 IFIT3 HLA-B
CH17-258A22.4 CLGN OAS2 RP4-613B23.5 SYT1 EEF1A1P5 RPL13P12 PEG3 RASA4 RPS3AP6 EIF4A1P10 ADA2 BIRC3 RAC1P2 NPM1P27 ICAM1 RP11-134F2.8 ABCG5 SMG1P4 TMSB4XP4 UACA RP11-512F24.1 HSP90AB3P POLRMTP1 RP11-288E14.2
RP11-51O6.1 IL32 C5orf63 EDA2R ESM1 BIVM-ERCC5 MTCO2P12 AC009245.3 RPL4P5 CTC-575D19.1 AC018738.2 MTRNR2L11 MICOS10-NBL1 AC010468.1 MTND4P12 YBX1P1 FMC1-LUC7L2 RPL24P4 SACK1A RPS28P7 DSC3 RP11-611O2.3 EIF4HP1 EHD3 CTD-2021K4.1
EEF1A1P7 BCL2L11 EPHB1 RP11-29H23.5 CTD-2192J16.17 TMSB4XP6 PPIAP22 EEF1A1P9 HNRNPCP2 RP11-500M8.7 RP11-598P20.5 RP11-618P17.4 SPRY1 RPS7P1 RASGRP3 RP11-989E6.13 NEDD4L RPL7P23 PTMAP2 LBH AC022182.2 HLA-H AC027682.1 PCSK1 LIN28B
NME1-NME2 CCL2 ZNF3 AC000041.8 ISCA1P1 RP11-371A22.1 KCNN2 ZNF177 SPCS2P4 RPL13AP5 IRF6 RP11-96O20.4 FOLH1 HSPA8P8 ANXA2P2 FTH1P11 TNFSF4 CXCL5 FGF5 EIF4BP6 AC006486.9 CTD-2370N5.3 SELE ATP5MK AC006116.27
RPS2P7 MTRNR2L6 POC1B-GALNT4 RPL41P2 XXCOS-LUCA11.5 TSPAN15 ACTG2 PTMAP5 CPXM2 RGCC IL4I1 EIF1AXP1 MEOX2 DCAF12L1 MAB21L3 HMOX1 FRAS1 TIMP3 MAMDC2 AL109923.1 RP11-321N4.5 FTH1P10 UBBP4 AC079250.1 CTHRC1

Down-regulated or lower (250):
ABC7-42404400C24.1, ABHD14A-ACY1, AC004556.1, AC010970.2, ACKR1, ADAM33, ADGB, AMIGO3, ANKRD30BL, ANKRD36B, ANO8, APCDD1L, ARHGAP33, ATG16L2, ATP5F1D, B4GALNT4, BAAT, BCAS1, BRICD5, C21orf58, C2orf15, C7orf25, C8orf44-SGK3, C9orf152, CABP7,
CACNG8, CADM3, CASKIN1, CCDC85B, CCDC85C, CDH11, CDK4P1, CENPV, CGB7, CH17-164J11.1, CHTF18, CIBAR2, CIROZ, CLEC4GP1, COL3A1, CPA4, CST1, CTD-2550O8.5, CTD-3092A11.1, CTXN1, CXXC5, CYC1, CYP26B1, DAMA-236L13.20, DAW1,
DHFRP1, DNAH2, DNAH7, DUSP23, EEF1A1P31, EEF1A2, ENPP6, EPOP, ERVMER34-1, FAM197Y3, FAM218A, FAM86MP, FBXW12, FERP1, FEZF2, FFAR2, FGF22, FGF8, FSCN2, FSTL3, GABBR1, GABBR2, GATD3, GBX2, GDF6,
GGT5, GJA4, GJA5, GJD4, GLTPD2, GOLGA8K, GP1BB, GRIA1, GRIK5, GRM6, GSG1L, GUSBP9, GYPE, H2AX, HES7, HOXC10, HOXC9, HOXD9, HSF4, HSPA12B, HSPB9, ID1, IER5L, IGHVII-30-43, IL1RAPL1,
ITGB4, IZUMO4, JSRP1, KCNRG, KCNT1, KIFC2, KLF2, KLRC1, KNSTRN, KRT10, KRT18, KRT19, KRT7, LCAT, LINC02898, LOX, LRRC24, LRRC37A, LRRN4CL, LTBP4, MAF1, MAPK8IP1, MEF2B, MEGF6, MEST,
MGARP, MMP25, MPST, MSH5-SAPCD1, MSI1, MSMP, NAPRT, NCAM1, NCBP2AS2, NDUFAF8, NEURL2, NF2, NICOL1, NNAT, NOTCH2NLA, NPIPA8, NR2F6, NRG3, NTSR1, ONECUT1, PAX9, PCDH7, PCDHB1, PDF, PI4KAP1,
PIF1, PITX1, PKHD1L1, PLEKHS1, PMF1-BGLAP, PMS2P6, POFUT4, POMK, POSTN, PPAN-P2RY11, PPIEL, PPT2-EGFL8, PRELP, PRICKLE2, PRR15, PRR7, PRSS3, PTPRS, RAB43, RAB4B-EGLN2, RAET1K, RBMS1P1, RGPD5, RHBDL1, RHOF,
RHPN1, RNF166, RP1-27O5.3, RP11-1070B7.2, RP11-178L8.4, RP11-259G18.2, RP11-330H6.5, RP11-33B1.1, RP11-468E2.2, RP11-497H16.7, RP11-5A19.5, RP11-697E2.6, RP11-848G14.2, RP11-87C12.2, RPL23A, RSRP1, RTL1, RUNX1T1, SCUBE3, SELP, SEMA3A, SEMA4C, SERPIND1, SFRP1, SH3BP1,
SHANK3, SIGLEC10, SIM1, SIX2, SLC46A3, SLC7A5P2, SLC9A3, SLX1B, SMAD7, SMKR1, SMO, SMPDL3B, SNX15, SORCS2, SOX18, SP8, SPAAR, SPATA1, SPINT1, SPSB2, STUM, SULF1, SULT1A3, SULT1B1, SULT1E1,
SYT3, TBC1D3I, TBX1, TGFBI, TMEM160, TMEM38A, TPTE2P5, TRAPPC5, TREH, TRIM74, TWIST2, TXNL4A, UBE2S, ULK4P1, VAV1, VPS37D, VSIG2, WFDC3, ZBED6, ZDHHC11B, ZFHX3, ZNF467, ZNF709, ZPBP2, ZRSR2P1
